Organism: Homo sapiens
Source: Harmonizome dataset LINCS L1000 CMAP CRISPR Knockout Consensus Signatures
Set type: gene perturbation
Association: gene-gene associations by differential expression of gene A following perturbation of gene B
Measurement: gene expression by L1000 assay

Increased expression (249):
CA2, H2AC6, S100P, TMEM176B, AOC1, LGALS2, H2BC5, BIRC3, SLC25A46, RGS10, TMEM176A, NT5E, H1-2, CXCL3, IGFBP5, SNAI2, CHST2, GNG11, STC1, MAGEA3, COL1A2, ANPEP, TFPI2, NEFH, TUBB2A,
ITM2C, SNHG32, COL15A1, LY75, ITIH5, HSD11B2, KYNU, VNN1, TFF1, TIMM9, STEAP1, LSM5, LPAR6, IFI44, CMPK1, SCG5, KCTD12, HLA-DMB, EPS8, HLA-DPA1, CD58, NECTIN3, CDKN1A, MDK, ADD3,
PLA1A, RPS5, FXYD2, HLA-DQA1, COL6A3, ST18, MCUR1, HSPA6, MARCKSL1, FGL2, TGFBI, APOBEC3G, PTPRK, PPP2R3C, TXN, ZFAND1, FCGBP, WSB1, CCNE2, MRPL18, MAL, EVI2A, ROBO1, SLC39A4, IFT20,
C21orf91, DMTF1, DYNLT3, CXCL10, CEBPG, SAT1, PLOD2, GNAQ, ZBTB18, HMGA1, HOXB6, TEX10, LGALS4, PF4, UFD1, CCL20, CKS2, RAP2A, HLA-DRA, CPVL, CD200, LCN2, IFI6, SPAG5, RRAGC,
RCBTB2, TRAF4, SGCE, BTG1, PNMA8A, TFDP2, PFDN4, AHR, KCNJ16, PARM1, MID1, SERINC5, PRAME, S100A6, SCO2, GRB14, CLEC2B, IMPA1, CMC2, FGFR2, ATOX1, TBC1D31, IFIT1, H2BC12, COX17,
HTATIP2, BIRC2, IFIT2, KLF4, MAGEA12, NDUFS4, IGFBP1, CALB1, PTGDS, KLK10, MMD, SLC16A6, ANGPT1, RNF19B, LY96, MX2, MINK1, PPCS, PDE8A, MAGEB2, LGALS3, CGGBP1, PRKACB, OSTM1, PDE9A,
PPBP, GTF2H5, RIDA, ELOC, RPS27L, NHS, SLC25A13, BCAS1, SLC19A2, ISYNA1, MARCKS, NDRG1, C1GALT1, LGALS3BP, WASL, ISG15, TEX30, COXFA4, SLC4A4, REG1A, CYBA, ACD, PCCA, OSR2, ODC1,
NID2, TBCA, FYB1, TRPV2, MXI1, LAMB1, ACAT2, CHN2, ATP5PF, ATP6V0B, FOSB, ACKR3, LEFTY1, SMYD2, CDCA4, PLPP1, CCNG2, CSPP1, TNFAIP3, BASP1, CLEC7A, TCP1, ASRGL1, SNX13, APOLD1,
ERAL1, VCAM1, HOXB7, TMEM70, SORD, ALDH2, PLAAT4, GCNT3, PCP4, SRPX, MTUS1, RNF167, GPA33, MSMB, SEMA4G, PIGP, MYRF, ENTPD1, WFDC1, RWDD1, ALDOB, FRZB, ATF3, WBP1L, TSPO,
ASS1, TKTL1, CHGB, GBP1, ENPEP, PNMA1, ERP44, GSK3B, NRCAM, HSPA1A, RNF138, F13A1, PGLS, SLC6A15, SMAD2, PPP2CB, IARS2, NEFM, CAPZA2, HLA-DOB, NCK1, AKAP12, IFI27, NFU1

Decreased expression (249):
RNPS1, S100A8, KRT7, PPL, PXDN, SOX11, FBN2, S100A9, S100A2, HOPX, CKAP4, NXN, PPP1R3C, NNMT, TM4SF1, KRT18, AQP3, KRT6A, MYBPC1, TNS3, GSTA4, SPRED2, ZW10, PAPSS2, LIMCH1,
FABP4, OXTR, ADH1B, ANP32A, SLPI, PGC, AK1, LCP1, CD9, CHI3L1, TTN, HPGD, SNRPB, PLCB1, BEX3, CRIP2, SFTPD, MEX3D, AUTS2, TAGLN, TNNC1, KRT17, LAPTM4B, ANOS1, PTPRE,
TXNDC9, PIP, LTA4H, ATP11B, IDH2, PBX1, ODAM, SPRR1B, ZMYM2, HOXA5, NETO2, CYP4B1, MOXD1, KRT6B, DIPK1A, TCF4, TMEM45A, KRT14, FHL1, PDE4DIP, ADGRG6, S100A7, ACLY, SEC14L1, HMGB3,
KLHL41, MTA1, KRT13, MARCO, TGM2, MN1, CALR, UBE2I, IKBKE, NFIB, RFC2, MYO5C, CSRP1, CLCA2, MB, ABLIM1, DEPP1, HEATR1, WFS1, PDIA6, NELFCD, GRN, IFITM3, EMP2, KRT5,
ARF1, FPGS, SFRP1, FCN3, EMX2, MYH2, CD59, NOTCH2NLA, RNASE1, PLK2, SCGB1A1, LYVE1, ACSL1, GRB10, NDRG4, TCIM, KIF20A, HMGB1, MPZL2, ASPN, ATP6V0E2, CRABP2, SPRY4, FASN, EREG,
GNAS, ARID4A, VAMP8, G6PD, MMP10, PRKCZ, GLTP, FMO2, EPHB3, TSPAN6, UBR7, CD163, ABCA3, PDZD2, LMNB2, FGFBP1, CLPX, CELF2, TNNC2, ALOX15B, SEMA3C, ROGDI, CLU, CRCT1, KAT6A,
PLA2G2A, ID1, PALMD, KCNK1, POLR2E, SPON1, ADIPOQ, ACTA1, ATP2B4, PODXL, CSRP3, TSPAN13, UBXN7, SLC27A2, MYOT, CYP1A2, TMOD3, CTSZ, HNRNPAB, SOWAHC, MYL2, RAB11FIP1, ALDH1A1, RXRA, CHRDL1,
CTBP1, PPP2R1B, CCDC69, TACC1, SPRR3, BSPRY, P3H2, MFAP5, SIRT3, FOXG1, KRT15, SIRPA, SEMA3F, ZMYND8, TIMP3, PTGIS, KRT16, C1QTNF3, FBLN5, SNHG14, SCD, EFEMP1, LY6D, LPIN1, RUNX1,
INSIG2, LAMP5, SRSF1, TPM3, HSD17B6, CREG1, PDLIM1, JCHAIN, SCEL, SDC1, TBC1D2B, RTL8C, MYL1, PLS3, CXCL14, SEMA4C, GPC4, EXPH5, CXCL6, SLN, AQP4, PDE4B, MEOX2, NSDHL, IFITM2,
VPS72, APLP2, LDOC1, HSPB8, RPS6KA2, SFN, MYBPC2, KLC1, MLH1, IRAK1, NOTCH1, AP3D1, AGR2, CDC42, ACTN2, KIF1B, TNNI1, F12, CKM, MAPKAPK2, SREBF1, ABCG1, GLS, CCL18

Set: MUSK
muscle, skeletal, receptor tyrosine kinase. This gene encodes a muscle-specific tyrosine kinase receptor. The encoded protein may play a role in clustering of the acetylcholine receptor in the postsynaptic neuromuscular junction. Mutations in this gene have been associated with congenital myasthenic syndrome. Alternatively spliced transcript variants have been described.[provided by RefSeq, Oct 2009] (NCBI Entrez Gene Database, 4593)
Link: https://ncbi.nlm.nih.gov/gene/4593
